Organism: Homo sapiens
Source: Enrichr library Sciplex Drug Perturbation Signatures 2025
Set type: genes differentially expressed after treatment with a drug or compound
Resource: https://jaspar.elixir.no/

Up-regulated or higher (499):
ABCC1, ABHD12, ABI2, ABLIM1, ABTB3, ACLY, ACOT9, ACSL4, ACTG1, ACTN4, ADAM10, ADNP, AGPAT2, AHNAK2, AIFM1, AK1, AKR1C1, AKR1C2, ALDH1A1, ALDH3A1, AMIGO2, ANKRD27, ANP32A, ANXA1, ANXA2,
ANXA4, ANXA8L1, AOPEP, APLP2, APTX, ARFGEF3, ARHGAP35, ARID1A, ARIH2, ARMH3, ARPC2, ASAP1, ASAP2, ASXL2, ATAD2, ATOSA, ATXN10, ATXN7L1, BAZ2B, BDNF, BLTP2, BORCS5, BRCA1, BRIP1, BSG,
CACNA2D1, CALM2, CALR, CAMKK2, CAMKMT, CAND1, CAPN2, CAPNS1, CAPZA2, CAPZB, CAV1, CAVIN1, CCDC80, CCDC85C, CCDC92, CCNB1, CCND1, CCT6A, CD151, CD320, CD44, CD63, CD81, CD99L2, CDC25B,
CDK6, CDS2, CEACAM6, CELSR1, CEP350, CERT1, CFAP418, CFAP44, CFDP1, CHMP4B, CHSY1, CIZ1, CLDN2, CLIP2, CLPTM1, CLTC, CMC1, CNNM2, CORO1B, COX6A1, COX8A, CPA6, CPLX2, CRTAP, CRTC3,
CSRNP1, CST3, CTSC, CTSD, CUEDC1, CUL4B, CWC27, CXXC1, CYBA, CYCS, CYP1B1, CYP4F3, DCDC1, DCP2, DDB1, DDB2, DDRGK1, DDX17, DDX3X, DIDO1, DMXL2, DOCK1, DOCK10, DOCK4, DSCC1,
DST, DYNC1LI2, EBF1, EFTUD2, EGFR, EHD2, EIF3K, EIF3M, EIF4B, EIF4G2, EIF5B, ELF3, EMC10, EML1, EML4, EMSY, ENAH, ENO1, EPAS1, EPB41L5, EPHB2, ETFA, ETNK1, EXOC6, FAM120A,
FANCA, FANCC, FAR1, FARP2, FBL, FBXL5, FDPS, FGFR1, FKBP10, FLNA, FLVCR1, FN1, FNIP2, FOXJ3, FSD1L, FTH1, FTL, G6PC3, GAB2, GABRB3, GALK2, GALNT1, GALNT2, GAPDH, GCLM,
GCNT2, GDNF, GLIS3, GLYAT, GNAS, GNPNAT1, GPBP1, GPC1, GPR39, GPX2, GSTCD, GSTP1, GTF2I, GTF3C3, GULP1, H1-10, HMBOX1, HMGB1, HSDL2, HSP90AA1, HSP90B1, HSPA4, HSPD1, IFT54, IGF1R,
IGSF11, IL10RB, ILF2, INHBB, INPP4A, ITFG1, ITGAV, ITSN1, ITSN2, KAT6A, KAT6B, KCNQ5, KDELR1, KHSRP, KIF21A, KIF5B, KIRREL1, KMT2A, KRT18, KRT7, KRT8, KRT81, LARGE1, LARP4B, LARP7,
LATS1, LDLR, LGSN, LMBRD1, LMCD1, LPAR1, LRIG1, LRMDA, LRP11, LRRK1, LSG1, LY6E, MAGT1, MAML2, MAP1B, MAP7, MAP7D1, MAPK1, MAPKAP1, MATN2, MBD4, MCM6, MCM7, MELK, MKNK2,
MLLT10, MLXIP, MMS22L, MORC2, MORC4, MRPL13, MRPL41, MRTFA, MRTFB, MTA3, MTCL1, MYBL2, MYH9, MYO10, MYOF, NAA25, NAMPT, NAP1L1, NCAPG, NCBP1, NCOR2, NDUFA1, NDUFAF8, NETO2, NFATC3,
NHERF1, NIBAN2, NIPBL, NOC2L, NOLC1, NOTCH3, NR3C1, NRCAM, NRP2, NSMCE2, NUBPL, NUDT5, NVL, OAZ1, ORAI2, ORC3, OSBPL10, OSBPL3, P3H2, PAIP2, PARD3, PARN, PCBP2, PCDH9, PCNP,
PDE3A, PDGFD, PDIA6, PDLIM5, PDS5A, PDZD8, PFN1, PHTF2, PI4KA, PIBF1, PIGN, PITPNB, PKM, PLPP1, PMS1, POC1B, POLA1, POLR1A, POLR2D, POLR2L, POTEF, PPIB, PPP1R3B, PPP6R2, PPTC7,
PRAG1, PRDX5, PRMT1, PRPF40A, PRR14L, PRRC2B, PRRC2C, PSD3, PSMA4, PTMS, PTPRA, PTPRJ, PUM3, PYCR3, PYDC1, RAB10, RAB3B, RABEPK, RABL3, RACK1, RAD51B, RALGPS2, RAP1B, RARB, RBBP7,
RBM17, RBM20, RERE, RFX3, RHOBTB1, RLF, RNF115, RNF13, RNF169, RPL13A, RPL19, RPL23A, RPL3, RPL35A, RPL37A, RPL4, RPLP0, RPLP1, RPS27, RPS5, RSPH3, RSRC1, RTN4, S100A10, S100A6,
SBF2, SCARA3, SCRIB, SDC1, SEC31A, SEPTIN11, SERBP1, SERPINE1, SERPINH1, SET, SETD2, SETD3, SETD5, SF3B2, SH2D4A, SHKBP1, SHLD2, SIN3A, SIPA1L1, SIPA1L3, SLC12A2, SLC25A3, SLC25A33, SLC30A6, SLC3A2,
SLC67A1, SLC7A11, SLCO3A1, SLK, SMIM44, SNRPB, SON, SOX9, SPATS2L, SPG21, SPPL2A, SPTAN1, SPTBN1, SRGN, SRRM1, SRSF7, SSRP1, STK32B, STRN3, STT3B, STYXL1, SUCO, SUPT4H1, SYNGR2, TAF1D,
TCF20, TGFB2, TGFBR1, TGFBR3, THEM4, TIMMDC1, TLK2, TM4SF1, TM9SF3, TMBIM4, TMC5, TMEM120B, TMEM135, TMEM184C, TMEM205, TMEM245, TMEM50A, TMEM51, TMEM87B, TMF1, TMPO, TMTC2, TNFRSF10B, TP53I3, TPI1,
TRAM1, TRIM26, TRIM28, TRIM56, TRIO, TRNP1, TSC22D1, TSPAN5, TUBA1B, TUBA1C, TUBB, TWF2, UBA2, UBA3, UBA52, UBE2D3, UBE2K, UBE2R2, UBL3, UBL4A, UBP1, UBQLN1, UBR5, UBXN2A, UQCRC1,
USP25, USP54, USP8, USP9X, UVRAG, VEZF1, VKORC1L1, VPS72, WAC, WASF2, WDR1, WWTR1, YAF2, YWHAB, YWHAQ, ZC3H13, ZDHHC3, ZDHHC5, ZFP36L1, ZKSCAN1, ZMYND8, ZNF281, ZNF518A, ZNF566

Down-regulated or lower (500):
VPS13C, TPX2, ARHGAP26, CACNG8, UBA6, CLU, THSD7A, CFH, APP, ELMO1, PDE7A, PIK3C2B, FLOT1, GPRC5A, ECPAS, PRKCA, PLCB1, WWOX, SPG11, ELL2, WWC3, MUC5AC, ERBB2, PTEN, ANK3,
PCDHB16, NUMB, PLEKHH2, ASH1L, ZNF143, APPBP2, PCMTD1, ERBB3, RUSC2, SNAP25, PARP4, GLG1, FAM168B, PIK3CB, HECW2, ARID2, PRPF6, PRG2, RPH3AL, NR4A1, EPB41L1, PHLPP2, COPA, TMEM178B, PSPH,
PLEKHA5, TCERG1, CYP24A1, TPT1, SYT17, FAM13B, RAB7A, CHORDC1, ZFAND3, ARHGAP5, SUSD1, UBTF, ACBD6, RNF19A, ARL4C, AGAP1, CORO2A, IQGAP1, SQSTM1, CSGALNACT1, RAB3GAP1, SLC25A13, PLEC, LONRF2, CRK,
DHRS7B, YY1AP1, SLC35F3, SREBF2, EMC7, ARHGAP18, PLD5, BAZ2A, CDC42SE2, FNDC3A, ABTB2, MYO19, MORF4L2, METTL16, MYO1E, RPAP2, CYB5B, TRIM33, NUP160, CNTNAP3B, LRPPRC, FGG, JMJD1C, LITAF, NEMF,
ACTR3, PHGDH, DARS1, PABPC1, PNPT1, GJD3, ATIC, XRN1, WDR72, R3HDM2, MVP, MYADM, CEP290, MBNL1, DGKG, GFPT1, FAM177A1, EFNA5, KCNT2, RARRES1, NBEAL1, STIL, MAP2K4, HECTD1, MAP3K20,
DOCK5, GPCPD1, CP, ATXN3, GALNT15, FAM222B, FGA, ANKIB1, NLK, TFCP2, ERC2, ZMIZ1, PAPPA, KANSL2, ATRX, AKAP9, IMMP2L, CYP2S1, MBD5, NCOA7, ERMP1, SRFBP1, ABL2, ABCC4, IL1R1,
PSIP1, TFPI, SPATA6L, AHI1, EIF3A, DCAF6, RBPMS, EMC3, SH3RF1, ABR, SECISBP2L, ARIH1, PCSK6, TCF25, MTHFD1L, KYNU, UTY, TM4SF4, PATJ, RAB6A, SRPK2, ANKRD11, DMXL1, ALDH2, LPP,
RAB35, HDAC8, MLEC, USP6NL, TRAPPC9, SH3D19, ZSCAN5A, LIN28B, RETREG3, AKAP13, FAM107B, NRAS, SMG6, MRPS35, AKAP12, NRDC, SLC23A1, ACSL3, NFATC2IP, CTNND1, HSPA5, KIF14, SCFD1, FNDC3B, AFF1,
PSME3IP1, NUP214, PCNX1, BRAF, SYNE2, HEATR5A, LRP8, DNAJC5, STAT3, GRB2, TM4SF20, LIMCH1, MUC5B, MLLT3, SENP1, NF1, NFX1, HERC4, SLC1A5, R3HDM1, C5, JPT1, CRIM1, SPIDR, LGR4,
RDX, H2AZ2, TJP1, CSTPP1, DNAAF9, SND1, TUT4, OSMR, TBL1XR1, DSTYK, KPNA4, ITGB5, ZSWIM7, PRKCE, CTBP2, ANKRD30A, BCL9L, TNS4, GALNT11, ABHD3, EEIG1, EIF2AK2, NKTR, UBE2Z, CSNK2A2,
ZRANB3, MEF2A, HIF1A, PIAS1, HDAC4, FNBP4, LRP10, DENND5B, PER2, PDCD4, FGB, SPATS2, CAB39, ATAD2B, DENND4A, N4BP2L2, LIMS1, PRR11, ERRFI1, UBC, LYN, TXNRD1, BRD4, TBC1D5, FGD6,
TRPM7, TCP11L1, RPTOR, GPC6, CUX1, SFXN5, CLMN, TPD52L1, CBX5, PCGF6, ABCC3, CDC42BPA, KIFC3, VMP1, THRB, MCU, PDE10A, ARL15, GPR135, LPGAT1, YAP1, CAMK2D, PSMB5, IGF2BP3, CYFIP1,
TPM4, HIPK3, DPP8, S100A4, KIZ, VPS54, PTPN12, TOM1L2, TPM1, CCNY, GBE1, UTRN, RGS3, TMEM165, FBXW8, FHIT, EREG, PHF3, GOLGB1, WDPCP, NFAT5, SEC14L1, NSRP1, TMOD3, GEN1,
ERGIC2, BMPR1A, HS2ST1, NBAS, NCOR1, BAIAP2L1, HP1BP3, TENT2, CA12, RPL39, GPRIN3, PARPBP, RAPH1, SHTN1, DGKD, PAN3, GAREM1, SIK3, COA1, LGALS12, STAU1, RNF43, PPP2R5C, PIK3C2A, ELP4,
DDX46, MEGF9, FCHSD2, ACYP2, HIPK2, RIOK3, UBE2D2, CLIP1, TANC2, TANC1, LSM14A, ENOX2, TAF15, FOXP1, SLC22A3, B4GALT5, MAN2C1, KIF13B, TTC28, TMCC1, FCGBP, JAG1, RPS14, LIMD1, LAMC1,
RALGAPA1, GPATCH8, NEDD4L, USP3, KDM2A, TMEM43, RUFY1, RBM39, PLCH1, CPT1A, SP3, VWA8, SUPT16H, ATXN2, ST3GAL2, CDC42BPB, DENND1A, PRDX1, BCAS3, NCOA1, NRP1, FXYD5, CTTN, ZNF398, MYLK,
MGLL, PAFAH1B1, TFG, ZBTB20, SHANK2, ENSA, SLC39A11, CELF1, TDG, CTPS2, THSD4, CNIH1, NQO1, INTS2, TBC1D8, KANK1, NR6A1, ATP2A2, MED14, USP24, TCAF1, PTPRF, TNFRSF1A, SPAG9, RPL37,
PTAR1, ARF1, MON2, SOS2, ARFGEF1, SLC2A13, BICRAL, ANXA7, FBXO42, HOMER2, LDHB, WWP2, CACNA1D, TACC1, WWC1, KIF23, COPS3, EIF4G3, ATP1B3, FILIP1, PRPF8, KLF5, HIP1, RALGAPB, BMPR2,
SEMA4B, SELENOS, GMCL1, UGGT2, CLNS1A, RPS6, IL18, TNRC18, PTK2, SLC38A2, PTPRM, PPP1R9A, SEC24D, CCT4, MDM2, NCEH1, EFL1, DIAPH2, FOSL1, NOL10, EXT1, CADM2, GRAMD1A, FOCAD, NFIB,
IGFBP4, ATP2C1, MKI67, SMOX, CDK19, DYNC1H1, PPP1R13B, ASPH, AUTS2, IBTK, FRK, MZF1, ADAM17, HNRNPLL, MCM8, ZFAND6, CDC25C, MED13, JUP, NRG1, EHBP1, MED29, KTN1, TOP6BL, ATRN

Gene list: A549 AZD1480 100NM 24H
